Organism: Homo sapiens
Source: CM4AI KOLF21J CRISPRi Gene Perturbation Atlas, Harmonizome

Up-regulated genes (281):
LAMA4, EPO, ATP4B, CRABP2, KLLN, HMGCR, SLC36A2, ADRA1D, MEF2C, OR52P1, SMIM45, SNRPE, CHRNB3, NACA2, TTC36, LBX2, SNX30, COPS9, ORM1, CRYAA, TACR2, ELMO3, IQCF1, TEX35, LOC124903233,
ACSM4, ADAD2, TMEM171, CIROZ, DNAH12, KLK2, SKIC8, FGF3, CD164L2, DMRTC2, PUS10, PCED1B, GATA2, RLBP1, TCF23, CBY2, KL, EPOP, PPIL4, GPR85, TMA7, GDF9, PTPRC, OPRK1, SPTB,
LTN1, UBE2NL, FXYD2, TPBGL, MYADML2, C8orf48, CDH20, CSF3R, LY6G5C, C16orf78, UBA3, HES7, MYF5, SPEF1, TUBA3E, H3C6, CYP26B1, DLX3, C6orf58, APOC2, OCM, PAGE4, CYP3A43, CYB5D1, ITIH2,
CDH10, CCDC154, TFAP2A, WDR24, NTNG2, COL20A1, TXNDC15, BANF1, FCAR, GGTA1, ARHGEF37, HLA-DMB, PLPP4, SRPK3, KHDRBS2, HSF1, COMP, SPEM1, ZNF316, ZMYM2, FIGLA, ANXA1, TAL2, ACVR1, CFP,
CYP1A1, PPP1R3F, OR56A4, PIGX, KCNAB3, ADORA3, NWD1, SUPT16H, TFAP2D, FAM186A, VCF2, FOXJ1, MYH7B, NLRP7, COX18, SESTD1, RIMOC1, TFR2, POTEI, GDF15, CTF1, BRPF1, CBX8, OR2L2, CDH22,
RNF224, NR5A2, TMEM86A, SLC5A2, HES2, LYZ, SCML1, FAM124A, TAF9B, GASK1B, RERGL, FANCF, ZNF404, TMEM45B, POM121C, PRR35, RMI2, CD6, CD27, DUSP10, ENTPD7, CHST5, SFT2D3, ERAS, RIIAD1,
ZACN, H2AC1, KLK15, UCP3, HORMAD2, H1-6, TYRP1, ID3, CEL, SYTL3, SUZ12, EFNB1, LZTR1, ISY1, SFT2D1, PEG10, TAF7L, WFDC10A, PRKAR2A, AZU1, KIRREL2, HOXC13, SERINC4, MRC1, SNAI2,
ALDH8A1, DNAAF6, KDR, GRIA2, IL12A, TRIB1, TRAT1, ZNF319, CSDE1, TMEM161A, GALNT15, PCDHB7, FSHR, VSTM2L, SYTL4, GIPC3, GOLGA6L10, CCDC200, DPY19L2, C3AR1, RFPL3, PTH1R, FOLR1, HLA-DPA1, EPHA10,
LOXL3, FAM120C, CLDN18, NOTO, CMPK2, GPR12, NUTM2D, TMEM265, SPINT3, CARD16, SIX6, HROB, CCL5, VPS28, LOC124904411, KAT7, SLC6A12, CCDC47, C5AR1, TMPRSS15, LRRC28, PRICKLE4, GALNTL5, ZNF420, IL31RA,
LURAP1L, ELOVL3, PXDC1, P3R3URF, ASIC4, AHCYL2, SLC44A2, SAMD5, APOL6, PTPRQ, PCDHGC5, LAMP1, MUC5B, CPHXL, PDCD11, TUBB, EVI2A, TMPRSS7, ZNF263, KLF1, PTPRH, SLC17A2, MGAM2, FRMPD1, ORC4,
CCDC17, GRIN1, GREP1, RTL9, CPA1, GJC3, CFAP276, GJC2, SBSN, KRTAP10-2, CYP4Z1, CDKN2A, SLC39A2, GJB5, KMO, PVRIG, GALE, CIROP, SUMF2, WFDC6, ACKR2, IQCN, ADAM12, CHRNA6, RGS4,
FIMP1, OR14A2, NT5C1A, BCO2, ITGB1BP2, HBZ

Silenced gene: ZNF195
